# FOXD4L1

Organism: Homo sapiens
Source: CM4AI KOLF21J CRISPRi Gene Perturbation Atlas, Harmonizome

Up-regulated genes (235):
A1CF, AAK1, ABCA6, ABCA9, ABCG5, ACKR4, ADAM29, ADAM32, ADAMTS6, ADGB, ALAS2, ALG13, AMN, ANKRD2, API5, APOBR, APOC2, ARGFX, ARHGAP20, ASIC4, AZIN1, BKGD, BRD1, BRI3, BTBD17,
BTNL3, C1QTNF9B, C20orf204, C5orf52, C6orf15, CACNG6, CCDC166, CCDC195, CCL19, CD209, CD226, CD274, CD79A, CD8B2, CDH5, CEACAM1, CFAP206, CFAP68, CHD8, CHI3L2, CLDN22, CLEC3B, CLPB, CNGB1, CNNM3,
CNTROB, COPS9, CORIN, CREB3L3, CTRB1, CTSS, CYP2C19, CYP4F22, DACH2, DAW1, DCLK1, DRAM1, DRD2, DRD3, DSPP, DUOX2, DYNLL2, EGR3, EHF, EIF2AK1, ELOVL3, ENAH, ERICH6B, FAM135B, FAM153A,
FAM186A, FCER2, FKBP15, FSHR, GABARAPL1, GABPB1, GABRA5, GADL1, GALNT1, GARIN1A, GFRA4, GJB5, GOLGA8K, GORASP1, GPC4, GPRASP3, GRAPL, GSC2, GTF2F1, HBG2, HCRT, HSPB8, HTR3C, IFT43, IL6,
ITGAM, KAZALD1, KCNJ1, KLK15, KLRF1, KPNA4, KRAS, LDLR, LENEP, LMOD1, LOC102724877, LOXL4, LRRC15, LRRC37A, LRRIQ3, LTB, LY6E, LY6K, MAGEC3, MAGED4, MAMLD1, MAP3K7CL, MBD5, MIA, MPL,
MS4A14, MSR1, MSX2, MYBPHL, MYH13, NABP1, NANOGNB, NCR3LG1, NDUFS3, NEDD1, NKX6-1, NPY2R, NR0B1, NUP133, ODAPH, OLFM4, OLIG3, OPRL1, OR2A25, OR2A42, OR2A5, OR2J2, OR2J3, OR52H1, OR5V1,
OSMR, OTP, OXT, P2RX1, PAX8, PCDHA3, PCDHA6, PDE7B, PELI2, PHOSPHO1, PLA2G4B, PLEK2, PLGLB1, PLK5, PPBP, PPP1R14C, PPP2R2A, PSKH2, PTGDR, RBBP4, RERGL, RNF113B, RP1, RPAP2, RPH3A,
RPL13A, RSPH1, RSPH10B2, RTL9, RUNDC3A, SAMD4B, SH3GL2, SH3TC1, SIT1, SLC25A22, SLC4A1, SNAI2, SOX18, SPINK14, STK10, STK33, STX3, STYXL2, SULT1A4, SULT1E1, SUSD2, TAS2R46, TBXT, TCP11, TCP11X2,
TIMM23B, TIPE3, TMCO2, TMEM150B, TMEM156, TMEM230, TMEM40, TMPRSS15, TNPO1, TOPAZ1, TRIM10, TRIM15, TRIM77, TRPC5OS, TSN, TSPAN1, TTR, TUBB1, TXNDC15, TXNRD3, UPB1, USP5, VSX2, WFDC8, WFDC9,
YME1L1, ZC3H11C, ZC3H11D, ZHX3, ZMAT3, ZNF207, ZNF480, ZNF703, ZNF780A, ZNF831
